Vortioxetine_COLO 205
Homo sapiens, Harmonizome dataset Tahoe Therapeutics Tahoe 100M Perturbation Atlas

Vortioxetine perturbation in COLO 205 cell line (Tahoe Therapeutics)

Set type: drug perturbation
Association: gene-drug perturbation associations by differential expression of gene following drug perturbation
Measurement: gene expression by RNA-seq

Increased expression (100):
- SPTBN1 (spectrin beta, non-erythrocytic 1)
- MYH9 (myosin heavy chain 9)
- DSCAM (DS cell adhesion molecule)
- SRRM2 (serine/arginine repetitive matrix 2)
- B4GALT5 (beta-1,4-galactosyltransferase 5)
- SERINC5 (serine incorporator 5)
- STK24 (serine/threonine kinase 24)
- APP (amyloid beta precursor protein)
- HNRNPA1 (heterogeneous nuclear ribonucleoprotein A1)
- TOP2A (DNA topoisomerase II alpha)
- DNAJC15 (DnaJ heat shock protein family (Hsp40) member C15)
- SMAD3 (SMAD family member 3)
- SLC12A2 (solute carrier family 12 member 2)
- PHF3 (PHD finger protein 3)
- TSC22D1 (TSC22 domain family member 1)
- NKD1 (NKD inhibitor of Wnt signaling pathway 1)
- SLC2A1 (solute carrier family 2 member 1)
- IFNGR1 (interferon gamma receptor 1)
- PDZD8 (PDZ domain containing 8)
- MYO5B (myosin VB)
- ACTN4 (actinin alpha 4)
- ARHGAP26 (Rho GTPase activating protein 26)
- FAT1 (FAT atypical cadherin 1)
- MAP3K1 (mitogen-activated protein kinase kinase kinase 1)
- ASPM (assembly factor for spindle microtubules)
- HERC1 (HECT and RLD domain containing E3 ubiquitin protein ligase family member 1)
- MACC1 (MET transcriptional regulator MACC1)
- PCED1B (PC-esterase domain containing 1B)
- CENPF (centromere protein F)
- CHST11 (carbohydrate sulfotransferase 11)
- IL20RA (interleukin 20 receptor subunit alpha)
- NRIP1 (nuclear receptor interacting protein 1)
- EXOC4 (exocyst complex component 4)
- ARGLU1 (arginine and glutamate rich 1)
- HECTD1 (HECT domain E3 ubiquitin protein ligase 1)
- SYNE2 (spectrin repeat containing nuclear envelope protein 2)
- TBPL1 (TATA-box binding protein like 1)
- EIF3A (eukaryotic translation initiation factor 3 subunit A)
- PFKFB3 (6-phosphofructo-2-kinase/fructose-2,6-biphosphatase 3)
- SESTD1 (SEC14 and spectrin domain containing 1)
- TAF8 (TATA-box binding protein associated factor 8)
- DSPP (dentin sialophosphoprotein)
- SPTAN1 (spectrin alpha, non-erythrocytic 1)
- BCLAF1 (BCL2 associated transcription factor 1)
- ERBB3 (erb-b2 receptor tyrosine kinase 3)
- SNX13 (sorting nexin 13)
- NMU (neuromedin U)
- YAP1 (Yes1 associated transcriptional regulator)
- ARHGEF12 (Rho guanine nucleotide exchange factor 12)
- EHF (ETS homologous factor)
- MAP3K20 (mitogen-activated protein kinase kinase kinase 20)
- CACNA1D (calcium voltage-gated channel subunit alpha1 D)
- GOLGA3 (golgin A3)
- TNFRSF21 (TNF receptor superfamily member 21)
- PRPF8 (pre-mRNA processing factor 8)
- MAP7 (microtubule associated protein 7)
- ATP10B (ATPase phospholipid transporting 10B (putative))
- HUWE1 (HECT, UBA and WWE domain containing E3 ubiquitin protein ligase 1)
- GSK3B (glycogen synthase kinase 3 beta)
- BICRAL (BICRA like chromatin remodeling complex associated protein)
- RUNX1 (RUNX family transcription factor 1)
- USP9X (ubiquitin specific peptidase 9 X-linked)
- ZC3H13 (zinc finger CCCH-type containing 13)
- ABCA1 (ATP binding cassette subfamily A member 1)
- STK39 (serine/threonine kinase 39)
- SPRED1 (sprouty related EVH1 domain containing 1)
- SGK1 (serum/glucocorticoid regulated kinase 1)
- FNIP2 (folliculin interacting protein 2)
- RAD51B (RAD51 paralog B)
- VPS13B (vacuolar protein sorting 13 homolog B)
- RABGAP1L (RAB GTPase activating protein 1 like)
- AEBP2 (AE binding protein 2)
- UBAC2 (UBA domain containing 2)
- RPL4 (ribosomal protein L4)
- ELF3 (E74 like ETS transcription factor 3)
- SMARCA2 (SWI/SNF related BAF chromatin remodeling complex subunit ATPase 2)
- RPL3 (ribosomal protein L3)
- PRIM2 (DNA primase subunit 2)
- NUMA1 (nuclear mitotic apparatus protein 1)
- LMTK2 (lemur tail kinase 2)
- USP12 (ubiquitin specific peptidase 12)
- TMC5 (transmembrane channel like 5)
- EIF3D (eukaryotic translation initiation factor 3 subunit D)
- TGFBR3 (transforming growth factor beta receptor 3)
- ARID4A (AT-rich interaction domain 4A)
- ELOF1 (elongation factor 1)
- MTMR3 (myotubularin related protein 3)
- SREBF2 (sterol regulatory element binding transcription factor 2)
- STK4 (serine/threonine kinase 4)
- DYNC1H1 (dynein cytoplasmic 1 heavy chain 1)
- ERCC5 (ERCC excision repair 5, endonuclease)
- ATP9A (ATPase phospholipid transporting 9A)
- PNN (pinin, desmosome associated protein)
- PRPF6 (pre-mRNA processing factor 6)
- SET (SET nuclear proto-oncogene)
- RPL21 (ribosomal protein L21)
- RNF43 (ring finger protein 43)
- SH3RF1 (SH3 domain containing ring finger 1)
- SRSF4 (serine and arginine rich splicing factor 4)
- CLYBL (citramalyl-CoA lyase)

Decreased expression (100):
- TPT1 (tumor protein, translationally-controlled 1)
- B2M (beta-2-microglobulin)
- HSP90B1 (heat shock protein 90 beta family member 1)
- GAPDH (glyceraldehyde-3-phosphate dehydrogenase)
- PTMA (prothymosin alpha)
- HSPA5 (heat shock protein family A (Hsp70) member 5)
- HLA-B (major histocompatibility complex, class I, B)
- MT2A (metallothionein 2A)
- FTL (ferritin light chain)
- RPL35A (ribosomal protein L35a)
- PDIA3 (protein disulfide isomerase family A member 3)
- FNDC3B (fibronectin type III domain containing 3B)
- IFI6 (interferon alpha inducible protein 6)
- ERO1A (endoplasmic reticulum oxidoreductase 1 alpha)
- TMSB10 (thymosin beta 10)
- P4HA1 (prolyl 4-hydroxylase subunit alpha 1)
- EGR1 (early growth response 1)
- RPL23 (ribosomal protein L23)
- SQSTM1 (sequestosome 1)
- RNF149 (ring finger protein 149)
- PERP (p53 apoptosis effector related to PMP22)
- NDRG1 (N-myc downstream regulated 1)
- RPLP1 (ribosomal protein lateral stalk subunit P1)
- IFI27 (interferon alpha inducible protein 27)
- SEC31A (SEC31 homolog A, COPII component)
- GCLC (glutamate-cysteine ligase catalytic subunit)
- NT5C3A (5'-nucleotidase, cytosolic IIIA)
- CALR (calreticulin)
- AP3B1 (adaptor related protein complex 3 subunit beta 1)
- EZR (ezrin)
- ZKSCAN1 (zinc finger with KRAB and SCAN domains 1)
- RPL34 (ribosomal protein L34)
- ACBD3 (acyl-CoA binding domain containing 3)
- C6orf132 (chromosome 6 open reading frame 132)
- SLC38A1 (solute carrier family 38 member 1)
- XAF1 (XIAP associated factor 1)
- P4HB (prolyl 4-hydroxylase subunit beta)
- WSB1 (WD repeat and SOCS box containing 1)
- RAB7A (RAB7A, member RAS oncogene family)
- LOC102724023 (glutamine amidotransferase class 1 domain containing 3B)
- UFM1 (ubiquitin fold modifier 1)
- ASPH (aspartate beta-hydroxylase)
- PABPC1 (poly(A) binding protein cytoplasmic 1)
- ABLIM1 (actin binding LIM protein 1)
- ESYT2 (extended synaptotagmin 2)
- ANXA1 (annexin A1)
- GNAS (GNAS complex locus)
- PLOD2 (procollagen-lysine,2-oxoglutarate 5-dioxygenase 2)
- RPS24 (ribosomal protein S24)
- GOLGA4 (golgin A4)
- AGR2 (anterior gradient 2, protein disulphide isomerase family member)
- RNF213 (ring finger protein 213)
- DLG1 (discs large MAGUK scaffold protein 1)
- MBNL2 (muscleblind like splicing regulator 2)
- S100A9 (S100 calcium binding protein A9)
- BPTF (bromodomain PHD finger transcription factor)
- S100A10 (S100 calcium binding protein A10)
- ASH1L (ASH1 like histone lysine methyltransferase)
- MORF4L2 (mortality factor 4 like 2)
- HM13 (histocompatibility minor 13)
- TTC3 (tetratricopeptide repeat domain 3)
- AHNAK (AHNAK nucleoprotein)
- MX2 (MX dynamin like GTPase 2)
- FOS (Fos proto-oncogene, AP-1 transcription factor subunit)
- CSTB (cystatin B)
- LYZ (lysozyme)
- PGK1 (phosphoglycerate kinase 1)
- ZFP36L1 (ZFP36 like 1 zinc finger CCCH-type)
- H3-3B (H3.3 histone B)
- KRT19 (keratin 19)
- LCN2 (lipocalin 2)
- UBC (ubiquitin C)
- TMPRSS4 (transmembrane serine protease 4)
- ATP2C2 (ATPase secretory pathway Ca2+ transporting 2)
- MT1X (metallothionein 1X)
- RRBP1 (ribosome binding protein 1)
- GMDS (GDP-mannose 4,6-dehydratase)
- RAB1A (RAB1A, member RAS oncogene family)
- FNDC3A (fibronectin type III domain containing 3A)
- HLA-E (major histocompatibility complex, class I, E)
- ZMYND8 (zinc finger MYND-type containing 8)
- MUC20 (mucin 20, cell surface associated)
- RPL26 (ribosomal protein L26)
- AHI1 (Abelson helper integration site 1)
- RPS19 (ribosomal protein S19)
- VIM (vimentin)
- RPL37 (ribosomal protein L37)
- RPS8 (ribosomal protein S8)
- ATP1B1 (ATPase Na+/K+ transporting subunit beta 1)
- NAMPT (nicotinamide phosphoribosyltransferase)
- NCOA7 (nuclear receptor coactivator 7)
- STAT1 (signal transducer and activator of transcription 1)
- KDM5B (lysine demethylase 5B)
- SCD (stearoyl-CoA desaturase)
- S100A6 (S100 calcium binding protein A6)
- RPS6 (ribosomal protein S6)
- FTH1 (ferritin heavy chain 1)
- NEDD9 (neural precursor cell expressed, developmentally down-regulated 9)
- TXNIP (thioredoxin interacting protein)
- RPL37A (ribosomal protein L37a)
